Compound: 3-nitropropionic acid
Species: Homo sapiens
Database: DSigDB
Evidence: expression signature from Connectivity Map microarrays

Up in MCF7 cells (1):
PIP5K1A

Down in PC3 cells (5):
TBL1X, ATXN7L3B, AP1S1, HIRA, PIP5K1A

Up in PC3 cells (1):
- APP (amyloid beta precursor protein)
